Organism: Homo sapiens
Source: Harmonizome dataset Tahoe Therapeutics Tahoe 100M Perturbation Atlas
Set type: drug perturbation
Association: gene-drug perturbation associations by differential expression of gene following drug perturbation
Measurement: gene expression by RNA-seq

Increased expression (100):
NDRG1, MAP4K4, APLP2, HSPA8, EFNA5, HSP90AA1, AKAP12, ZSWIM6, ATP2B1, BNIP3L, HSP90AB1, FLNB, RPS3, HIVEP2, FAM107B, ABTB3, PMM2, FMNL2, GBE1, ASAP1, SACK1A, ABTB2, TPM3, ATP2B4, PRRC2C,
TGM2, ERRFI1, CALM2, MPRIP, HNRNPA2B1, INTS6, NPM1, TLN1, MSN, PIP4K2A, EXT1, SRRM2, KTN1, GOLGB1, PPARD, SEPTIN9, EIF3A, VIM, RPS6, MBOAT2, EIF5B, SGMS2, RPS8, MT2A, TRIO,
CD44, SIK3, PPP1R15A, BRD2, LRRFIP1, MBNL1, RUNX1, RPS12, CHST11, PTPRF, RPS2, DSPP, CTNNB1, MYH9, DIAPH1, GRB10, CALM1, CAP1, DNAJA1, HSPH1, YWHAB, BMP6, ZMIZ1, ABL2, POTEF,
LOC102724023, CAPRIN2, HPCAL1, HIPK2, ETS1, TMF1, S100A11, TRIP12, RAI14, RPL37A, KIF5B, VMP1, MYO5B, RPL36, RACK1, QTMAN, DNAJC5, HMGA2, SEMA3C, EZR, SET, SON, DOCK1, RIOK3, FLNA

Decreased expression (100):
- LMO7 (LIM domain 7)
- ARPC1A (actin related protein 2/3 complex subunit 1A)
- MUC17 (mucin 17, cell surface associated)
- ITGB1 (integrin subunit beta 1)
- F3 (coagulation factor III, tissue factor)
- TXNRD1 (thioredoxin reductase 1)
- CD55 (CD55 molecule (Cromer blood group))
- YWHAZ (tyrosine 3-monooxygenase/tryptophan 5-monooxygenase activation protein zeta)
- FTH1 (ferritin heavy chain 1)
- SMURF1 (SMAD specific E3 ubiquitin protein ligase 1)
- VCAN (versican)
- PTPRR (protein tyrosine phosphatase receptor type R)
- DHRS9 (dehydrogenase/reductase 9)
- DDX60L (DExD/H-box 60 like)
- NPSR1 (neuropeptide S receptor 1)
- SKAP2 (src kinase associated phosphoprotein 2)
- GPRC5A (G protein-coupled receptor class C group 5 member A)
- CEACAM6 (CEA cell adhesion molecule 6)
- LMTK2 (lemur tail kinase 2)
- HMGA1 (high mobility group AT-hook 1)
- PRSS3 (serine protease 3)
- TPT1 (tumor protein, translationally-controlled 1)
- ERO1A (endoplasmic reticulum oxidoreductase 1 alpha)
- TPM4 (tropomyosin 4)
- FOXO1 (forkhead box O1)
- EPS8 (EGFR pathway substrate 8, signaling adaptor)
- LPGAT1 (lysophosphatidylglycerol acyltransferase 1)
- CD2AP (CD2 associated protein)
- TRRAP (transformation/transcription domain associated protein)
- CEACAM5 (CEA cell adhesion molecule 5)
- PLAUR (plasminogen activator, urokinase receptor)
- EGFR (epidermal growth factor receptor)
- SPAG9 (sperm associated antigen 9)
- PGK1 (phosphoglycerate kinase 1)
- SLC35F3 (solute carrier family 35 member F3)
- PERP (p53 apoptosis effector related to PMP22)
- ZMYND8 (zinc finger MYND-type containing 8)
- ANKIB1 (ankyrin repeat and IBR domain containing 1)
- FUT8 (fucosyltransferase 8)
- FOXO3 (forkhead box O3)
- SLC20A1 (solute carrier family 20 member 1)
- S100A4 (S100 calcium binding protein A4)
- LY6E (lymphocyte antigen 6 family member E)
- FERMT1 (FERM domain containing kindlin 1)
- RNF213 (ring finger protein 213)
- LAMA4 (laminin subunit alpha 4)
- VCL (vinculin)
- TSC22D2 (TSC22 domain family member 2)
- SLMAP (sarcolemma associated protein)
- ANTXR2 (ANTXR cell adhesion molecule 2)
- CTNND1 (catenin delta 1)
- KRT18 (keratin 18)
- ADAM9 (ADAM metallopeptidase domain 9)
- GAPDH (glyceraldehyde-3-phosphate dehydrogenase)
- ITGB4 (integrin subunit beta 4)
- B4GALT5 (beta-1,4-galactosyltransferase 5)
- FGD4 (FYVE, RhoGEF and PH domain containing 4)
- RABGEF1 (RAB guanine nucleotide exchange factor 1)
- PARP8 (poly(ADP-ribose) polymerase family member 8)
- TMBIM1 (transmembrane BAX inhibitor motif containing 1)
- DIAPH2 (diaphanous related formin 2)
- COL17A1 (collagen type XVII alpha 1 chain)
- SEMA4B (semaphorin 4B)
- INPP4B (inositol polyphosphate-4-phosphatase type II B)
- GNAS (GNAS complex locus)
- RIGI (RNA sensor RIG-I)
- ATG16L1 (autophagy related 16 like 1)
- CDH17 (cadherin 17)
- DDX60 (DExD/H-box helicase 60)
- NPC1 (NPC intracellular cholesterol transporter 1)
- RABGAP1L (RAB GTPase activating protein 1 like)
- TAOK3 (TAO kinase 3)
- STAT1 (signal transducer and activator of transcription 1)
- HYCC2 (hyccin PI4KA lipid kinase complex subunit 2)
- KRT8 (keratin 8)
- PARP14 (poly(ADP-ribose) polymerase family member 14)
- FGD6 (FYVE, RhoGEF and PH domain containing 6)
- RBPJ (recombination signal binding protein for immunoglobulin kappa J region)
- GCNT3 (glucosaminyl (N-acetyl) transferase 3, mucin type)
- IFI16 (interferon gamma inducible protein 16)
- AFF4 (ALF transcription elongation factor 4)
- GREB1L (GREB1 like retinoic acid receptor coactivator)
- ARFGEF2 (ARF guanine nucleotide exchange factor 2)
- NBEAL1 (neurobeachin like 1)
- SBF2 (SET binding factor 2)
- RRBP1 (ribosome binding protein 1)
- SQSTM1 (sequestosome 1)
- ANXA11 (annexin A11)
- BAZ2B (bromodomain adjacent to zinc finger domain 2B)
- BIRC6 (baculoviral IAP repeat containing 6)
- NEK7 (NIMA related kinase 7)
- NT5C3A (5'-nucleotidase, cytosolic IIIA)
- TM4SF1 (transmembrane 4 L six family member 1)
- MX1 (MX dynamin like GTPase 1)
- NT5C2 (5'-nucleotidase, cytosolic II)
- PLEKHA1 (pleckstrin homology domain containing A1)
- KDM3A (lysine demethylase 3A)
- PRELID2 (PRELI domain containing 2)
- EMP1 (epithelial membrane protein 1)
- INPP5D (inositol polyphosphate-5-phosphatase D)

Gene set: AZD-7648_AsPC-1
AZD-7648 perturbation in AsPC-1 cell line (Tahoe Therapeutics)
